Set: Piz Chop Livers Ages GSE141593 1
Species: Mus musculus
Database: Enrichr library RNAseq Automatic GEO Signatures Mouse
Study: GSE141593
Set type: genes differentially expressed between conditions of a GEO RNA-seq study

Up-regulated or higher (250):
Cyp1a2, N4bp2l1, Uba5, Gjb2, Rwdd4a, Rpn1, Lrrc59, Cd5l, Nars1, Axl, Tmem214, Clptm1l, Pdxk, Gpnmb, Ccdc167, Serp1, Ppp1r14a, Ddost, Tmed10, Enpp2, Usp22, Cep85, Rexo2, Cyp2j6, Ptpn1,
Steap4, Clec4f, Nucb1, Pdia6, Rpn2, Tmem167, Dnajc3, Btg2, 6430548M08Rik, BC003331, Yif1a, Ctss, Hspa5, Slc13a3, Mat2a, Ccne2, Sec63, Pdgfa, Igfbp4, Trim30a, Limd2, Ly6e, Rac2, App, Ddit3,
Ly6a, Sdf2l1, Dnajc10, Mt2, Yipf5, Tes, Tor1b, Serpina10, H2-T22, Hapln4, Col4a1, Usp2, Nucb2, Nubp1, Sec11c, Mars1, Nans, Mettl9, Cpeb1, Lrtm1, Vcam1, C4bp, Ostc, Lect2, Plod1,
Dynll1, Lsp1, Alas1, Tbl2, BC048546, Fundc1, Orm2, D630045J12Rik, Lrrfip2, Lgals3, Rnase4, Clec7a, Ero1b, Opa3, Spcs2, Snhg11, Lcn2, Sel1l, Bet1l, Slfn2, Psat1, Cybb, Pdia4, Hp, Pdia3,
Ppl, Igtp, Dusp6, Ubxn4, Derl1, Arf6, P4hb, Lman1, Lgals1, Gadd45a, Ccr5, H13, Cdk5rap3, P3h1, Ang, Usp20, Lyz2, Irf7, Tnip1, Scfd1, Xdh, Slc16a12, Orai1, Ciapin1, Reep5,
Calr, Pirb, Sfpq, Rhbg, Ccdc80, Rfk, Plk3, Klf3, Aptx, Sars1, Ermp1, Wwtr1, Igha, Magt1, Parp16, Mlec, Mbnl2, Pira2, Manf, Canx, Dnaja1, Wipf3, Kyat3, Tmem198b, Jun,
Gmppb, Chid1, Clec12a, B3galt1, Edem1, Slc20a1, Sec61b, Tsku, Spcs3, Lmna, Anxa7, Edem2, Hyou1, Trim30d, Plek, Gm8797, Selenos, Prnp, Ifrd1, Dcn, Srxn1, Ccl6, Laptm5, Dnajb9, Slc35b1,
Por, Rad51, Hdlbp, Csf1r, Hsp90b1, Surf4, H2-D1, Lonrf1, Col4a2, Prg4, Mia3, Krtcap2, Eif4e3, Dnajb11, Sqstm1, Ssr3, Tigar, Lyrm7, Uso1, Snx22, Srm, Ms4a6b, Ptp4a1, Prmt1, Hspa8,
Slc3a2, Rit1, Srp54b, Stt3a, Ctla2a, Slc38a10, Cyp2a5, Hsph1, Irf8, 2200002D01Rik, Cyp2c70, Fndc3b, Tmem176a, Eif4ebp1, Orm1, Rgs2, Trp53inp1, Uggt1, Alpl, Atf3, Mcfd2, Mndal, Nme6, Cd36, Blvrb,
Mafb, Ifi44, Coq10b, Erp29, Hspa13, Dap, Cplane2, Serpina7, Stim2, Cltb, Ptprc, Sec61g, Fcgr1, Uap1l1, Rspry1, Ehd4, Pdlim1, Snx10, Ifi211, Alg2, Slc39a7, Tram1, E2f1, Ccl9, Hspb8

Down-regulated or lower (250):
Aadat, Abat, Abca6, Abca8a, Abcb11, Abcd3, Acat1, Acly, Acp6, Acsl1, Acsl5, Acsm2, Adh6-ps1, Afm, Agl, Ahctf1, Aldh8a1, Amdhd1, Angptl4, Ankrd16, Anp32a, Aox3, Apbb2, Apoc1, Arg1,
Arhgap29, Arhgap5, Arrdc3, Aspg, Atp5po, Atxn2, AU022252, Bco2, Bltp2, Ca14, Ca3, Cacna1d, Caln1, Camk1d, Camkk2, Card6, Ccni, Cdc14b, Cdc42bpa, Ceacam1, Cecr2, Ces1e, Ces1f, Ces3b, Chdh,
Clec2d, Clec2h, Clock, Cluh, Coq8a, Cpeb4, Cps1, Crat, Csad, Scp2, Cyb5r4, Cyp2c23, Cyp2c67, Cyp3a11, Cyp4a10, Cyp4a12b, Cyp4a14, Cyp8b1, Dapk1, Dars2, Dbi, Dedd2, Depp1, Dhfr, Dixdc1,
Dlat, Dlec1, Dpyd, Dpys, Ebf1, Ehhadh, Elovl2, Elovl3, Epas1, Ephx2, Eps8l2, Ercc5, Etfa, Etfdh, Etnppl, Fabp1, Fabp2, Fabp5, Fam13a, Fam168a, Fam193a, Fbxo32, Foxp1, Fuom, Gabbr2,
Gas1, Gas2, Gclc, Ggnbp2, Gjb1, Gm11437, Gm4952, Gpam, Gprin3, Grk5, Grpel2, H2aj, Hadha, Hadhb, Hal, Hectd2, Hmgn5, Hook3, Hsd17b11, Hsd17b4, Hsd17b6, Hsd3b5, Hsdl2, Hykk, Igf1,
Iigp1c, Irf2, Itpr2, Kif1c, Kif24, Klhl24, Kynu, Lactb, Lipc, Lonp2, Marchf2, Mcm10, Mims1, Mindy2, Mlxipl, Mob3b, Mpdz, Mrpl1, Mrps31, Msh3, mt-Nd1, Mthfd1, Mug2, Mug3-ps, Mup3,
Myo1b, Ncaph2, Ndrg1, Ndst1, Nfia, Nipsnap1, Nlrp12, Nmnat1, Nr1d1, Opa1, Otc, Pbld2, Pclo, Pcmtd2, Pdcd4, Peg3, Peli1, Pkp2, Plxna2, Ppargc1a, Ppargc1b, Ppdpf, Ppfibp2, Ppp2r5a, Prepl,
Prkd3, Psip1, Ptgr3, Pttg1, Pxmp4, Pyurf, Ranbp10, Rbl2, Rbm4, Rdh11, Rdx, Retsat, Rnd3, Rnf125, Rnf152, Rnf169, Rsrc1, Scarb1, Scd1, Serpina1e, Sgk2, Sgms2, Shank2, Sirt3, Slc10a1,
Slc17a2, Slc22a30, Slc25a13, Slc30a10, Slc60a2a, Slco1a1, Slco2a1, Slu7, Smad9, Smc3, Smc5, Socs4, Sos2, Srd5a1, Stard13, Stard4, Steap2, Stk38, Suclg1, Svil, Syne2, Syt3, Tars1, Tars3, Me1,
Tcf7l2, Tdo2, Tfam, Timm17a, Tle1, Tln2, Tm4sf1, Tmem127, Tmem63a, Tmx4, Tspan7, Ttc39c, Ube2h, Ubxn1, Uox, Uqcrc2, Uqcrh, Uroc1, Vps13b, Wdr81, Ybey, Zfp207, Zfp574, Zfp707, Zfp764
